# metyrapone-5667

Organism: Homo sapiens
Source: Harmonizome dataset CMAP Signatures of Differentially Expressed Genes for Small Molecules
Set type: small molecule perturbation
Association: gene-small molecule associations by differential expression of gene following small molecule perturbation
Measurement: gene expression by microarray

Increased expression (99):
ADAM28 ADRB1 AMELX APOBEC3G APOLD1 ARHGEF17 BAX BCAT1 BLNK BTG2 CACNA1I CCNK CD74 CDKN1A CEP250 CHRNA3 CLCA2 CNTN5 COL10A1 COL9A3 CORO2B CSF1 CUL7 DLGAP1 DMP1
DPYSL4 DSCAM ERN1 FAS FBXO2 FCMR FHL1 FLJ11292 FOXG1 GADD45A GH1 GK GLRA2 GPR21 GRIP2 GRK2 HDAC9 HGD HLA-DRB6 IDS IL1B ITGB7 KCNJ1 KLK13 LIMK2
LINC00597 LLPH LOC441601 LOXL3 LYL1 MAPKBP1 MARK4 MDM2 MEAK7 NF1 NHLH2 OLIG2 PADI3 PAK4 PBXIP1 PCDHGA8 PKNOX2 PLA2G5 PLAAT2 PLCD1 PLXNB3 PMAIP1 PPP2R5B PRDM11 PRLR
PSG1 PSG3 PSG6 RAI2 RASA3 RPS6KA6 SEMA3B SERPINF1 SESN1 SLC6A20 SORBS1 SYNGR1 SYNPO SYT12 TECTA TEX41 TMPRSS6 TNFSF10 TUBB2B URB1 VNN2 ZBTB44 ZNF76 ZNF79

Decreased expression (97):
- ABCC2 (ATP binding cassette subfamily C member 2)
- ARHGEF16 (Rho guanine nucleotide exchange factor 16)
- ARMC6 (armadillo repeat containing 6)
- ARRB1 (arrestin beta 1)
- ASPHD1 (aspartate beta-hydroxylase domain containing 1)
- ATP10D (ATPase phospholipid transporting 10D (putative))
- BAG4 (BAG cochaperone 4)
- BCL9 (BCL9 transcription coactivator)
- BMP4 (bone morphogenetic protein 4)
- C21orf91 (chromosome 21 open reading frame 91)
- C2orf68 (chromosome 2 open reading frame 68)
- CAMKMT (calmodulin-lysine N-methyltransferase)
- CAMTA2 (calmodulin binding transcription activator 2)
- CASP3 (caspase 3)
- CCNE2 (cyclin E2)
- CDHR2 (cadherin related family member 2)
- CDT1 (chromatin licensing and DNA replication factor 1)
- CEP162 (centrosomal protein 162)
- CGA (glycoprotein hormones, alpha polypeptide)
- CLSPN (claspin)
- CRABP1 (cellular retinoic acid binding protein 1)
- CTDP1 (CTD phosphatase 1)
- CWF19L1 (CWF19 like cell cycle control factor 1)
- CYP26A1 (cytochrome P450 family 26 subfamily A member 1)
- DEAF1 (DEAF1 transcription factor)
- DGKE (diacylglycerol kinase epsilon)
- E2F8 (E2F transcription factor 8)
- EDAR (ectodysplasin A receptor)
- EFNA3 (ephrin A3)
- FAABTP (fatty acid amide binding transmembrane protein)
- FARP2 (FERM, ARH/RhoGEF and pleckstrin domain protein 2)
- FBXO5 (F-box protein 5)
- FLRT3 (fibronectin leucine rich transmembrane protein 3)
- GASK1B (golgi associated kinase 1B)
- GNB1L (G protein subunit beta 1 like)
- GTF2A1 (general transcription factor IIA subunit 1)
- H2BC11 (H2B clustered histone 11)
- HOXD11 (homeobox D11)
- JMJD4 (jumonji domain containing 4)
- KLF7 (KLF transcription factor 7)
- LAMA3 (laminin subunit alpha 3)
- LHX1 (LIM homeobox 1)
- LOC257152
- LRRC42 (leucine rich repeat containing 42)
- LSM14B (LSM family member 14B)
- MATK (megakaryocyte-associated tyrosine kinase)
- MDM4 (MDM4 regulator of p53)
- METTL16 (methyltransferase 16, RNA N6-adenosine)
- NEK11 (NIMA related kinase 11)
- NES (nestin)
- NFE2L3 (NFE2 like bZIP transcription factor 3)
- NME6 (NME/NM23 nucleoside diphosphate kinase 6)
- NOCT (nocturnin)
- NPIPB3 (nuclear pore complex interacting protein family member B3)
- NT5DC3 (5'-nucleotidase domain containing 3)
- OSMR (oncostatin M receptor)
- PACS1 (phosphofurin acidic cluster sorting protein 1)
- PALS2 (protein associated with LIN7 2, MAGUK p55 family member)
- PHC1 (polyhomeotic homolog 1)
- PIGN (phosphatidylinositol glycan anchor biosynthesis class N)
- PIM2 (Pim-2 proto-oncogene, serine/threonine kinase)
- POLR1F (RNA polymerase I subunit F)
- PRICKLE3 (prickle planar cell polarity protein 3)
- PRRG4 (proline rich and Gla domain 4)
- RAD54L2 (RAD54 like 2)
- RASSF8 (Ras association domain family member 8)
- RFTN1 (raftlin, lipid raft linker 1)
- RIBC2 (RIB43A domain with coiled-coils 2)
- RNF125 (ring finger protein 125)
- RPH3AL (rabphilin 3A like (without C2 domains))
- RRP9 (ribosomal RNA processing 9, U3 small nucleolar RNA binding protein)
- S100A9 (S100 calcium binding protein A9)
- SEMA4A (semaphorin 4A)
- SEMA4D (semaphorin 4D)
- SLC26A6 (solute carrier family 26 member 6)
- STAG3 (STAG3 cohesin complex component)
- STIM1 (stromal interaction molecule 1)
- TBR1 (T-box brain transcription factor 1)
- TET3 (tet methylcytosine dioxygenase 3)
- TMEM53 (transmembrane protein 53)
- TNFRSF11A (TNF receptor superfamily member 11a)
- TNFSF13 (TNF superfamily member 13)
- TRAF2 (TNF receptor associated factor 2)
- TREM1 (triggering receptor expressed on myeloid cells 1)
- TRIM25 (tripartite motif containing 25)
- TRMT2A (tRNA methyltransferase 2A)
- VEZT (vezatin, adherens junctions transmembrane protein)
- VIM (vimentin)
- WDR18 (WD repeat domain 18)
- WDR33 (WD repeat domain 33)
- WDR4 (WDR4 tRNA N7-guanosine methyltransferase non-catalytic subunit)
- ZBED1 (zinc finger BED-type containing 1)
- ZC3H3 (zinc finger CCCH-type containing 3)
- ZNF165 (zinc finger protein 165)
- ZNF219 (zinc finger protein 219)
- ZNF510 (zinc finger protein 510)
- ZNF804A (zinc finger protein 804A)
